Gene list: LJP005 A375 24H-GSK-1059615-1.11
Species: Homo sapiens
Database: Enrichr library LINCS L1000 Chem Pert
Set type: genes differentially expressed after treatment with a drug or compound
Resource: https://clue.io/

Up-regulated or higher (112):
- ANXA4 (annexin A4)
- CDK5RAP3 (CDK5 regulatory subunit associated protein 3)
- SLC12A2 (solute carrier family 12 member 2)
- HLA-DPA1 (major histocompatibility complex, class II, DP alpha 1)
- THBS3 (thrombospondin 3)
- ADD3 (adducin 3)
- MXI1 (MAX interactor 1, dimerization protein)
- ABCC3 (ATP binding cassette subfamily C member 3)
- H2BC12L (H2B clustered histone 12 like)
- SNHG32 (small nucleolar RNA host gene 32)
- SERINC3 (serine incorporator 3)
- CXCL5 (C-X-C motif chemokine ligand 5)
- VPS51 (VPS51 subunit of GARP complex)
- NBR1 (NBR1 autophagy cargo receptor)
- IFI6 (interferon alpha inducible protein 6)
- HDAC6 (histone deacetylase 6)
- LOC399491
- DEPP1 (DEPP autophagy regulator 1)
- H2BC12 (H2B clustered histone 12)
- WDR45 (WD repeat domain 45)
- PIK3IP1 (phosphoinositide-3-kinase interacting protein 1)
- TMED3 (transmembrane p24 trafficking protein 3)
- LOC100272216
- TFPI (tissue factor pathway inhibitor)
- POLD4 (DNA polymerase delta 4, accessory subunit)
- ITPR2 (inositol 1,4,5-trisphosphate receptor type 2)
- PBXIP1 (PBX homeobox interacting protein 1)
- MAGED2 (MAGE family member D2)
- STK38L (serine/threonine kinase 38 like)
- CD55 (CD55 molecule (Cromer blood group))
- TRPS1 (transcriptional repressor GATA binding 1)
- HLA-DQA1 (major histocompatibility complex, class II, DQ alpha 1)
- ORAI3 (ORAI calcium release-activated calcium modulator 3)
- DHRS3 (dehydrogenase/reductase 3)
- TGFBI (transforming growth factor beta induced)
- NELL2 (neural EGFL like 2)
- NPIPA1 (nuclear pore complex interacting protein family member A1)
- JUP (junction plakoglobin)
- NUPR1 (nuclear protein 1, transcriptional regulator)
- GABARAPL1 (GABA type A receptor associated protein like 1)
- SLC35E2B (solute carrier family 35 member E2B)
- TRIM2 (tripartite motif containing 2)
- FOXO4 (forkhead box O4)
- MZF1 (myeloid zinc finger 1)
- TSC22D1 (TSC22 domain family member 1)
- SEZ6L2 (seizure related 6 homolog like 2)
- OBSL1 (obscurin like cytoskeletal adaptor 1)
- C1RL (complement C1r subcomponent like)
- CDIPT (CDP-diacylglycerol--inositol 3-phosphatidyltransferase)
- GBP2 (guanylate binding protein 2)
- IDS (iduronate 2-sulfatase)
- OFD1 (OFD1 centriole and centriolar satellite protein)
- TMEM45A (transmembrane protein 45A)
- HOOK2 (hook microtubule tethering protein 2)
- PRUNE2 (prune homolog 2 with BCH domain)
- TSC2 (TSC complex subunit 2)
- LYZ (lysozyme)
- PRAME (PRAME nuclear receptor transcriptional regulator)
- SRRM2 (serine/arginine repetitive matrix 2)
- AP1G2 (adaptor related protein complex 1 subunit gamma 2)
- SLC38A10 (solute carrier family 38 member 10)
- GFUS (GDP-L-fucose synthase)
- CSNK1D (casein kinase 1 delta)
- HLA-DRA (major histocompatibility complex, class II, DR alpha)
- PCMTD2 (protein-L-isoaspartate (D-aspartate) O-methyltransferase domain containing 2)
- SULF1 (sulfatase 1)
- DEPTOR (DEP domain containing MTOR interacting protein)
- OS9 (OS9 endoplasmic reticulum lectin)
- PKD1P1 (polycystin 1, transient receptor potential channel interacting pseudogene 1)
- LETMD1 (LETM1 domain containing 1)
- CTSK (cathepsin K)
- GOLGB1 (golgin B1)
- ST6GALNAC2 (ST6 N-acetylgalactosaminide alpha-2,6-sialyltransferase 2)
- PLCB4 (phospholipase C beta 4)
- ANK3 (ankyrin 3)
- TPP1 (tripeptidyl peptidase 1)
- DNAJB2 (DnaJ heat shock protein family (Hsp40) member B2)
- CIAO3 (cytosolic iron-sulfur assembly component 3)
- GSN (gelsolin)
- IRF9 (interferon regulatory factor 9)
- SH3YL1 (SH3 and SYLF domain containing 1)
- ROBO1 (roundabout guidance receptor 1)
- GSDMB (gasdermin B)
- SPATA20 (spermatogenesis associated 20)
- CCPG1 (cell cycle progression 1)
- BTG1 (BTG anti-proliferation factor 1)
- EIF4B (eukaryotic translation initiation factor 4B)
- CCDC92 (coiled-coil domain containing 92)
- MXRA5 (matrix remodeling associated 5)
- LTBP3 (latent transforming growth factor beta binding protein 3)
- ACVR1 (activin A receptor type 1)
- NEAT1 (nuclear paraspeckle assembly transcript 1)
- STX1A (syntaxin 1A)
- PNRC1 (proline rich nuclear receptor coactivator 1)
- NOP53 (NOP53 ribosome biogenesis factor)
- GOLGA8B (golgin A8 family member B)
- SERPINF1 (serpin family F member 1)
- H2AC6 (H2A clustered histone 6)
- N4BP2L2 (NEDD4 binding protein 2 like 2)
- CALCOCO1 (calcium binding and coiled-coil domain 1)
- CEMIP (cell migration inducing hyaluronidase 1)
- PDCD4 (programmed cell death 4)
- H2BC5 (H2B clustered histone 5)
- IGBP1 (immunoglobulin binding protein 1)
- VPS13C (vacuolar protein sorting 13 homolog C)
- ASS1 (argininosuccinate synthase 1)
- CTSA (cathepsin A)
- GPNMB (glycoprotein nmb)
- AHNAK2 (AHNAK nucleoprotein 2)
- WDR13 (WD repeat domain 13)
- OGT (O-linked N-acetylglucosamine (GlcNAc) transferase)
- RALGDS (ral guanine nucleotide dissociation stimulator)

Down-regulated or lower (99):
TYMS, H2AX, HIGD1A, TIPIN, CYCS, FAM162A, ZFP36L1, LMNB1, ARHGDIB, DBF4, TF, H2AZ1, PFKP, FABP5, TMPO, MAD2L1, MARCKS, CD24, RPIA, VRK1, NUSAP1, CDK1, SEPHS1, PSTPIP2, STMN1,
SHCBP1, PGK1, ATAD2, PDZK1, RUVBL1, MYLK, SUMO3, CDKN3, SPC25, ADRB2, PCLAF, TFAM, CCNE2, HSPA14, S100A9, PPIF, CPVL, RRM2, POLR3G, ANXA3, DTL, FEN1, SNRPG, TRIP13, ENO1,
MCUR1, CMC2, PGAM1, CCNA2, RFC4, ABCG2, BRCA1, CDC42, ENPP2, PTGDS, LBR, MYBL2, HNRNPAB, RPS11, SRSF3, B4GALT5, SNRPB, ABCE1, SNX10, SKP2, MCM10, RPA3, GINS2, POLE2, ARPC5L,
CDC25A, EIF4E, SRSF7, RGS2, MELK, TJP2, ZNF22, AURKA, MCM6, NLRP2, CCND3, PAICS, HPRT1, PBK, PCNA, HSPB8, CDC6, PDSS1, GINS1, MCM4, TMEM176B, NXT1, PEA15, ANP32E
